Set: MCF7 S-RUXOLITINIB 1ΜM 24H
Species: Homo sapiens
Database: Enrichr library Sciplex Drug Perturbation Signatures 2025
Set type: genes differentially expressed after treatment with a drug or compound
Resource: https://jaspar.elixir.no/

Up-regulated or higher (498):
CDK19, RPS11, ELAPOR1, DUSP5, ARSD, RPS23, SLC24A3, NRDC, CMTM8, GPC6, CTSD, UGDH, COX6A1, OSGIN2, SORCS1, NKAIN1, CEP192, RPS4X, ATRX, TTC28, GNA14, PGM2L1, SLC25A1, TSPAN15, ZFHX3,
HACD3, CTBP2, MCF2L, IRS1, FAM107B, PTOV1, ALCAM, PDE8A, KTN1, RPS28, ATP5F1E, SCAF11, MRPL48, DLG1, LDLR, RHPN2, NEDD4L, SMIM14, VAV3, RNPS1, ARL6IP1, GRAMD1A, SEPTIN6, RMND1, UROS,
ATG5, THSD4, NRG3, CDC27, RAD23B, SYTL4, LPP, LMAN2, MXD4, CLU, TRIM37, PARD6B, ATG7, R3HDM1, IFT122, CAND1, ATAD2B, CAMTA1, UBAP1, ANKS1B, TSC22D2, RABL6, SRP54, WASHC4, FBXO42,
IRF2BPL, TXLNA, MACF1, KDM4B, NAALADL2, POTEF, RXRA, RPN2, PRXL2A, KLF6, HECTD1, PLIN3, DNM2, PSMA7, ECHDC2, SH3D19, ATP5IF1, STARD13, MDGA2, PIK3C2A, BCL2L1, TTLL10, DUSP16, MAP3K1, THEM6,
PIGM, SMC6, PDIA6, MACO1, DCAF4, NELL2, CLDN4, FKBP3, ZNF789, ARHGEF12, SCO1, SLC39A7, IGFBP4, NIPBL, ZNF512B, EIF3K, IGF1R, ERRFI1, INO80D, RFX7, RNF130, PIP5K1A, SELENOF, BSG, JAK2,
ATL2, RALGDS, NOS1AP, PPP1CA, COMT, WWP1, POGZ, PSMB1, XIAP, PPCDC, NNT, RAB10, TRAM2, KANK2, SLCO3A1, CELF1, UBA52, PABPC1, PDZD8, HIF1AN, BTBD2, EXOC6B, IQCN, SSBP3, NCAM2,
RPL38, CPA6, ZNF248, GAA, CD9, TENT4A, HM13, CACNA1C, GRHL2, ARHGAP12, LY6E, P4HTM, AP1G1, CLIC4, KRTAP11-1, ATXN2, CAPNS1, SQLE, TCF25, PTPRF, PCYOX1, HSPB1, TPM4, FASN, RPL5,
ATOSA, TDRD3, IDE, ALDH3A1, PPP3CA, PHF14, MLLT3, SLC25A25, AHNAK, FNBP1, RPS18, ZDHHC3, SAMD4B, ARFGEF1, MYO1E, ZNF43, PLXDC2, PTMA, AP4E1, TMBIM6, PTPRG, HIPK3, PJA2, CTDSPL2, PTP4A2,
LITAF, PATJ, UBE2B, PPP2R2A, SFTPA2, N4BP2L2, SFXN2, LRBA, ERGIC1, SLC2A13, F11R, FOXA1, BCL2L13, ARMH3, CCSER2, MARK4, CNNM3, CUL5, JAK1, PUM1, MYL12A, PPP6R1, CKAP4, CNKSR3, JUP,
ATP6V0D1, CLASP2, AP2M1, CTSB, DHCR24, SP3, ERCC1, SREBF2, MACROD2, ULK2, CD47, GIGYF2, BRAF, PKM, WEE1, TMTC2, RPL15, MYOF, PDS5B, VMP1, CAP1, DSPP, SEMA3C, TOGARAM1, STARD10,
PHTF1, CDK12, LRSAM1, CALR, POU2F1, FDPS, SPOPL, SS18L1, CBFA2T2, TBC1D9, PRKAR2A, PER2, ZDHHC9, DSTN, NRCAM, ASTN2, PLEC, EFTUD2, GLCCI1, ERBB4, BCAS2, ARHGEF28, DNM1L, PPM1G, DCAF10,
CSDE1, PTPN4, CCSER1, SYNGR2, KCTD20, FKBP4, RPL37, RAD23A, SPAST, RGS6, HELQ, MRPL14, PBX1, PPIA, PNKD, ARHGAP24, CLTC, SRPK2, DCPH1, ESYT1, FLNB, SMAD2, ITPR2, AMBRA1, TOP2A,
TRAP1, MYB, TMCC1, ITCH, NAV1, LOC112694756, FRYL, CELSR2, ARID2, HMCN1, RAB3D, INIP, RACK1, TPD52L1, MARK2, DNMBP, NBEA, GPX4, ARHGEF10L, RPS17, RAB20, RPS8, ANKRD50, ATP8B1, RERE,
CALCR, HNRNPR, TASOR, ABHD2, ANO6, LYPD6B, UBA6, PSMC2, SGPP1, TOM1L1, MALRD1, PTPRK, IGFBP5, BCAS3, CLPX, PRCC, KIF1B, GPATCH2, SNF8, FUT8, PHLPP1, NEDD8, HACD1, ARPP19, ESR1,
NMD3, MSL2, HERC1, HELZ, USP8, ROCK1, RPL37A, PDE7A, RPL23, ZNF609, PCNX1, SERINC1, SCUBE2, ENDOV, SLC12A2, RABGEF1, YWHAZ, UBR4, FLNA, MPHOSPH9, MYADM, RBBP5, FBXW11, CERS2, LARGE1,
ITPKC, PTMS, PRKCA, SLC35A4, TNRC18, TXNDC12, GSK3B, RPS6KB1, ZNF804B, DECR1, RASGEF1B, RAB31, DCAF7, STYXL1, LOXL2, WIPF1, RPL13A, ITPRID2, RPLP1, NXNL2, GATA3, PCDH7, CHPF, TSPAN13, CD151,
ACSL3, HECTD4, TRIP12, NFAT5, STC1, ELP2, ATP2B4, EEIG1, ATP6V0B, MAF1, STK38L, PPM1A, TPM3, ATRNL1, MAGI3, NRIP1, PRSS23, STAT6, TUBB4B, MLPH, RPL18, CLINT1, ULK1, CLPTM1, SSU72,
SPDEF, RBMX, RPS21, RNASE12, SCD, MPG, GSPT1, KITLG, NHSL1, SH3GLB2, TGOLN2, PIGL, PALLD, GRID1, LRP10, ADAMTS9, ADAMTS19, RPL28, MYL6, RPS9, CST3, HNRNPL, INVS, WDFY3, SDF4,
DIAPH3, EMP2, PIGT, PNPLA8, SPTSSB, VPS45, HUWE1, MSI2, NSD1, CALM1, WWOX, FAR1, SLC39A6, SNX29, PBX3, VEPH1, HIF1A, SCCPDH, RRP12, GOLGB1, LRCH1, SDHB, CDR2, AEBP2, EIF4G3,
MYH9, GPRC5A, SRRM2, INHBA, LMBR1, PSMD5, PPDPF, INSIG1, TMEM170A, MMAB, ABHD18, PSMA3, SULF2, RPS27A, EPN2, FIGN, NEDD9, EMB, ENO1, GXYLT1, EDF1, TMED10, FAXDC2

Down-regulated or lower (498):
ABCA5, ACAP2, ACTR10, ADAMTS17, ADAR, ADGRG6, ADGRV1, ADIPOR2, AFF4, AFG2A, AGAP1, AGO2, AGO3, AHCY, AHCYL2, AHI1, AK1, AKAP13, ALMS1, ANKFY1, ANKRD28, ANXA2, AOPEP, APBB2, APPBP2,
ARB2A, AREG, ARFGEF2, ARHGAP35, ARID1B, ARID4B, ARID5B, ARIH1, ARL8B, ARSG, ASAP1, ATAD2, ATL3, ATP6V0A1, ATP9A, ATXN1, ATXN10, AUH, AUTS2, AZIN1, B4GALT1, BARD1, BASP1, BAZ2B, BBX,
BCAS1, BCAS4, BCL2, BDP1, BIRC6, BMP7, BMPR1A, BMPR2, BOD1L1, BPTF, BRCA1, BRI3BP, BRIP1, BST2, BTBD7, C2CD3, CACNG4, CANX, CARM1, CBX5, CCDC125, CCDC170, CCDC47, CCND1, CCT3,
CDC37, CDK13, CENPP, CFDP1, CGGBP1, CHCHD3, CHD3, CHD6, CHD8, CHURC1, CLASP1, CLDN7, CLEC16A, CMTM4, CNOT10, CNOT2, CNST, COA1, COBLL1, COG3, COMMD10, COP1, COX6C, CREB1, CSNK2A2,
CTCF, CTNND2, CUX1, CYBA, CYRIB, DARS1, DCLRE1C, DCP1A, DDHD1, DDX11, DDX42, DENR, DHDDS, DNAJA1, DOK7, DSCAM, DTNA, DTX3L, DYM, DYNC2I2, E2F3, ECPAS, EIF2AK2, EIF2B3, EIF3B,
EIF4B, EIF4G1, EIF4G2, EIPR1, ELF2, EPC1, EPHA4, EPHB4, ERBB3, ERBIN, ERCC3, ETF1, EVL, EXOC4, FAF1, FAM120A, FAM133B, FAM168B, FAM222B, FANCA, FANCC, FBXL17, FBXL18, FCHSD2, FOXJ3,
FOXP1, GAB2, GAPDH, GATAD2A, GFOD2, GLG1, GNAS, GNPDA1, GOLGA2, GPATCH8, GRB2, GREB1, GSE1, GTF2IRD1, H1-10, H3-3B, HCFC1, HELLS, HELZ2, HERC6, HLA-E, HNRNPA2B1, HNRNPA3, HNRNPU, HP1BP3,
HS6ST3, HSP90AA1, IFI27, IFI6, IFITM3, IFNAR1, INTS2, INTS8, IQGAP1, ISG15, ITFG1, IVD, IWS1, JARID2, KALRN, KAT6B, KATNIP, KDM2A, KDM3B, KDM5B, KIAA1671, KIF13A, KIF14, KIF5B, KMT5B,
KNOP1, KNTC1, KRT18, KRT19, KRT8, KYNU, LCOR, LDAH, LDLRAD3, LGALS3BP, LIMS1, LLGL2, LMNB2, LRIF1, LRP1B, LRPPRC, LSM14A, MACROD1, MACROH2A1, MAML3, MAN2A1, MAP3K3, MAP4, MAP4K5, MAP7,
MAST4, MASTL, MB21D2, MBTD1, MEAK7, MELK, MGMT, MICAL3, MICALL2, MIPOL1, MLH3, MLLT10, MON2, MROH1, MRPL13, MRPS25, MRPS27, MTCL2, MTDH, MTF2, MTSS1, MYCBP2, MYH14, MYO16, MYO5A,
MYO5C, MYO9A, NALF1, NCAPD2, NCKAP1, NCOA2, NCOA3, NDUFB9, NEBL, NEMF, NEO1, NF1, NFATC2IP, NFX1, NHP2, NIPAL2, NOL11, NOL9, NOP56, NPEPPS, NPM1, NRP1, NSD3, NSMCE2, NT5C2,
NUBPL, NUCKS1, NUFIP2, NUP153, NUP62, NVL, OAS3, OGFR, OLA1, OSBPL9, OTUD7A, OXNAD1, OXR1, PACS2, PANK3, PARN, PARP14, PARP6, PARP9, PCED1B, PCNX2, PCNX4, PDSS2, PDXK, PDZRN3,
PFDN4, PFKL, PHC3, PHF20L1, PIEZO1, PIK3CB, PIP4K2A, PISD, PITPNB, PKN2, PKP4, PLEKHA5, PLXNA4, PMEPA1, PMP22, POLK, POLR1A, POLR1B, POLR2A, POMT2, PPHLN1, PPM1B, PPP1R12B, PPP2R5C, PPP4R3A,
PRIM2, PRKCE, PRKD2, PRLR, PRPF3, PRPF6, PRRC2B, PTBP1, PTGES3, PTK2, PTPRJ, PTRH2, PUM2, PUS7, QSER1, R3HDM2, RAB22A, RAB3GAP2, RABGAP1L, RAD18, RAD51B, RAD51C, RALY, RANBP17, RAPGEF1,
RARS2, RBL1, RBM39, RBMS1, RC3H1, RCL1, RCOR1, RERG, REV3L, RIGI, RIMS2, RNF13, RPL23A, RPL39, RPRD2, RPS19, RPS6, RRP36, RSF1, RSRC1, RUNX1, RYBP, SAMD12, SCAF8, SCAPER,
SCFD2, SCLT1, SDK1, SETD5, SETX, SGCG, SGMS1, SH3BP5, SH3RF1, SHANK2, SHTN1, SIDT1, SIK3, SIPA1L1, SKA2, SLC25A2, SLC4A7, SLC7A2, SLF2, SMARCA4, SMG7, SMURF1, SND1, SNRNP70, SNX4,
SOS2, SP100, SPAG9, SPATA13, SPATS2, SPG7, SPPL3, SPTLC2, SRRM1, STAT1, STAT3, STK24, SUPT16H, SYNE2, SYT12, SYTL2, TAF1, TAF3, TANC2, TASOR2, TATDN1, TBC1D22A, TBCA, TCERG1, TCF7L2,
TENM3, TET3, TFF1, THOC7, TLE1, TLK2, TLN2, TM7SF3, TMEM131, TMOD3, TMSB10, TNKS2, TNPO3, TOP1, TPI1, TPST1, TRAPPC9, TRIM33, TRIM56, TRIO, TRIP11, TRPM7, TTF1, TTF2, TTL,
TUFM, TUG1, TUT7, TXN2, TYSND1, UBB, UBC, UBR3, UBTF, UBXN7, UCP2, UNK, USF3, USP32, USP34, USP37, UVRAG, VPS35, VPS72, VRK1, VTI1A, WARS1, WDHD1, WDR43, WNK1,
WWTR1, XPO1, XPO5, XRCC4, XRCC6, YME1L1, YWHAE, ZC3H14, ZC3HAV1, ZFP36L2, ZFX, ZKSCAN1, ZMYND8, ZNF106, ZNF280D, ZNF292, ZNF367, ZNF592, ZNF638, ZNF652, ZNFX1, ZSWIM5, ZSWIM6
